# Sodium Salicylate_SW480

Organism: Homo sapiens
Source: Harmonizome dataset Tahoe Therapeutics Tahoe 100M Perturbation Atlas
Set type: drug perturbation
Association: gene-drug perturbation associations by differential expression of gene following drug perturbation
Measurement: gene expression by RNA-seq

Sodium Salicylate perturbation in SW480 cell line (Tahoe Therapeutics)

Increased expression (100):
ROBO2, VCL, INTS6, NAV2, CDH13, ASPH, SDK1, SLC5A3, ANO1, CCND1, RAD51B, ADGRL2, BACE2, SLC2A1, NPAS2, WWOX, TBC1D8, IMMP2L, PDLIM5, MRPS6, UBAP2, CDK6, EZR, TRMT11, EXOC4,
LRMDA, RABGEF1, CD44, AGAP1, ZSWIM6, MYO1E, FTH1, CHST11, TAS2R14, HDAC4, LPP, SLC38A2, ANXA3, SPTAN1, FHIT, GNB1, SERINC5, PTPRN2, NCEH1, PCDH9, SKAP1, HIVEP2, FRMD5, SLC16A3, SQSTM1,
KAT6B, SLC2A3, GMDS, SMAD3, CLSTN2, RALY, MAML2, KRT18, RCOR1, GULP1, EGFR, NAB1, NABP1, ATP1B3, CSMD3, NTSR1, FLNA, ARHGEF3, ABTB2, SAMD4A, GALNT18, MTAP, MYOF, CDK13, TIMP2,
ZBTB38, HSPA8, SNTB2, DNAJC15, ITGA3, NUFIP2, VOPP1, KCNH8, RCC1, LMCD1, ACTN1, TIAM2, EHBP1, TGFB1, PRH1, ZBTB20, EPC2, OGDH, ITGB4, MAD1L1, BICD1, PCNX4, PTPRK, PLEC, IL1RAPL1

Decreased expression (100):
- GAPDH (glyceraldehyde-3-phosphate dehydrogenase)
- RPS6 (ribosomal protein S6)
- HSP90B1 (heat shock protein 90 beta family member 1)
- PABPC1 (poly(A) binding protein cytoplasmic 1)
- TMSB10 (thymosin beta 10)
- RPL35A (ribosomal protein L35a)
- PGK1 (phosphoglycerate kinase 1)
- OXR1 (oxidation resistance 1)
- PPFIBP1 (PPFIB scaffold protein 1)
- ROBO1 (roundabout guidance receptor 1)
- POLR2A (RNA polymerase II subunit A)
- TOP2A (DNA topoisomerase II alpha)
- GARS1 (glycyl-tRNA synthetase 1)
- ESYT2 (extended synaptotagmin 2)
- MORF4L2 (mortality factor 4 like 2)
- RPLP1 (ribosomal protein lateral stalk subunit P1)
- RBM39 (RNA binding motif protein 39)
- DIAPH3 (diaphanous related formin 3)
- ZNF292 (zinc finger protein 292)
- RPL23 (ribosomal protein L23)
- RPS19 (ribosomal protein S19)
- GOLGA4 (golgin A4)
- NPM1 (nucleophosmin 1)
- PTMA (prothymosin alpha)
- ITPR2 (inositol 1,4,5-trisphosphate receptor type 2)
- MKI67 (marker of proliferation Ki-67)
- ANLN (anillin, actin binding protein)
- OGA (O-GlcNAcase)
- RPL12 (ribosomal protein L12)
- CD46 (CD46 molecule)
- RPS3 (ribosomal protein S3)
- RPLP2 (ribosomal protein lateral stalk subunit P2)
- ENO1 (enolase 1)
- TXNIP (thioredoxin interacting protein)
- EIF1 (eukaryotic translation initiation factor 1)
- RPLP0 (ribosomal protein lateral stalk subunit P0)
- SMC4 (structural maintenance of chromosomes 4)
- KDM3A (lysine demethylase 3A)
- RUNX1 (RUNX family transcription factor 1)
- ARHGEF12 (Rho guanine nucleotide exchange factor 12)
- NF1 (neurofibromin 1)
- AOPEP (aminopeptidase O (putative))
- BIRC6 (baculoviral IAP repeat containing 6)
- AP3B1 (adaptor related protein complex 3 subunit beta 1)
- RPL19 (ribosomal protein L19)
- RPL26 (ribosomal protein L26)
- PROX1 (prospero homeobox 1)
- VIM (vimentin)
- THOC2 (THO complex subunit 2)
- TPI1 (triosephosphate isomerase 1)
- RAD21 (RAD21 cohesin complex component)
- H1-0 (H1.0 linker histone)
- MATR3 (matrin 3)
- PRRC2C (proline rich coiled-coil 2C)
- RPL32 (ribosomal protein L32)
- KRT8 (keratin 8)
- P4HA1 (prolyl 4-hydroxylase subunit alpha 1)
- WDFY2 (WD repeat and FYVE domain containing 2)
- ABHD2 (abhydrolase domain containing 2, acylglycerol lipase)
- RPL11 (ribosomal protein L11)
- XPO1 (exportin 1)
- HSP90AB1 (heat shock protein 90 alpha family class B member 1)
- ETNK1 (ethanolamine kinase 1)
- RASSF6 (Ras association domain family member 6)
- USP3 (ubiquitin specific peptidase 3)
- PAN3 (poly(A) specific ribonuclease subunit PAN3)
- NIPBL (NIPBL cohesin loading factor)
- RPS21 (ribosomal protein S21)
- BRWD3 (bromodomain and WD repeat domain containing 3)
- SEMA3A (semaphorin 3A)
- SPRED2 (sprouty related EVH1 domain containing 2)
- HSPA5 (heat shock protein family A (Hsp70) member 5)
- ZFR (zinc finger RNA binding protein)
- ARID4B (AT-rich interaction domain 4B)
- MIS18BP1 (MIS18 binding protein 1)
- AVL9 (AVL9 cell migration associated)
- PIK3C2A (phosphatidylinositol-4-phosphate 3-kinase catalytic subunit type 2 alpha)
- SNX9 (sorting nexin 9)
- RPL5 (ribosomal protein L5)
- CENPF (centromere protein F)
- FYN (FYN proto-oncogene, Src family tyrosine kinase)
- RPL36A (ribosomal protein L36a)
- CEMIP2 (cell migration inducing hyaluronidase 2)
- RPS8 (ribosomal protein S8)
- KPNB1 (karyopherin subunit beta 1)
- KMT2C (lysine methyltransferase 2C)
- NIPSNAP2 (nipsnap homolog 2)
- SCAF11 (SR-related CTD associated factor 11)
- TGFBR2 (transforming growth factor beta receptor 2)
- GLG1 (golgi glycoprotein 1)
- AKAP9 (A-kinase anchoring protein 9)
- PDE8A (phosphodiesterase 8A)
- MGAT5 (alpha-1,6-mannosylglycoprotein 6-beta-N-acetylglucosaminyltransferase)
- RPS24 (ribosomal protein S24)
- UBA6 (ubiquitin like modifier activating enzyme 6)
- LUC7L3 (LUC7 like 3 pre-mRNA splicing factor)
- JMJD1C (jumonji domain containing 1C)
- DLG1 (discs large MAGUK scaffold protein 1)
- CCDC82 (coiled-coil domain containing 82)
- RPL34 (ribosomal protein L34)
